Set: Folic acid_hTERT-HPNE
Species: Homo sapiens
Database: Harmonizome dataset Tahoe Therapeutics Tahoe 100M Perturbation Atlas
Description: Folic acid perturbation in hTERT-HPNE cell line (Tahoe Therapeutics)
Set type: drug perturbation
Association: gene-drug perturbation associations by differential expression of gene following drug perturbation
Measurement: gene expression by RNA-seq

Increased expression (100):
HMGA2, MYO10, GLIS3, NALF1, PDE3A, NAV1, RUNX1, JARID2, LOX, HIVEP2, MAP4K4, PLOD2, COL6A3, NDRG1, ATP13A3, SGIP1, KCNMA1, EXT1, MCL1, TRIO, MSN, NOTCH2, FN1, LAMC1, FNDC3B,
PALM2AKAP2, ZSWIM6, EGFR, PPFIBP1, VEGFA, MMAB, MAGI2, EEF2, INTS6, TNS1, EEF1A1, ADGRB3, VCL, COL6A1, ANO6, ANTXR2, ARHGAP21, SIPA1L1, MYH9, SERPINE1, PDLIM5, HERC4, FRMD6, POTEF, SLC4A7,
VEGFC, RASSF8, MICAL2, SEPTIN9, FNDC3A, OXR1, ITGA2, ANKRD28, P4HB, SLIT2, MBD5, WWTR1, ASCC3, EPAS1, PICALM, GBE1, MAML2, VMP1, SPRED1, KDM4C, PLS3, ADAMTS6, LTBP1, ETS1, DST,
FAM219A, DIP2C, PRELID2, CD44, PHLDA1, ATP2B4, AMOTL1, VPS13B, FER, KLF12, ITPR1, EDIL3, AKT3, SOD2, RCOR1, HDAC9, WDFY3, MAML3, KPNA4, ASAP1, SH3RF1, NUMB, ZEB2, NR3C1, CYTH3

Decreased expression (100):
- VIM (vimentin)
- INHBA (inhibin subunit beta A)
- HSPA5 (heat shock protein family A (Hsp70) member 5)
- COL1A1 (collagen type I alpha 1 chain)
- HSP90B1 (heat shock protein 90 beta family member 1)
- TPT1 (tumor protein, translationally-controlled 1)
- GREM1 (gremlin 1, DAN family BMP antagonist)
- MMP1 (matrix metallopeptidase 1)
- PTMA (prothymosin alpha)
- CAVIN1 (caveolae associated protein 1)
- HLA-B (major histocompatibility complex, class I, B)
- RPS6 (ribosomal protein S6)
- TMSB10 (thymosin beta 10)
- LIMS1 (LIM zinc finger domain containing 1)
- FTL (ferritin light chain)
- HSP90AA1 (heat shock protein 90 alpha family class A member 1)
- CALR (calreticulin)
- PAPPA (pappalysin 1)
- B2M (beta-2-microglobulin)
- COL1A2 (collagen type I alpha 2 chain)
- RPS8 (ribosomal protein S8)
- RPS24 (ribosomal protein S24)
- CANX (calnexin)
- RPL23 (ribosomal protein L23)
- PDE4D (phosphodiesterase 4D)
- RPL35A (ribosomal protein L35a)
- RPL34 (ribosomal protein L34)
- WSB1 (WD repeat and SOCS box containing 1)
- MT2A (metallothionein 2A)
- EIF1 (eukaryotic translation initiation factor 1)
- PGK1 (phosphoglycerate kinase 1)
- TPM4 (tropomyosin 4)
- TMEM158 (transmembrane protein 158)
- IER3 (immediate early response 3)
- ACTG1 (actin gamma 1)
- RPL12 (ribosomal protein L12)
- NUCKS1 (nuclear casein kinase and cyclin dependent kinase substrate 1)
- RPL9 (ribosomal protein L9)
- RPS13 (ribosomal protein S13)
- TIMP1 (TIMP metallopeptidase inhibitor 1)
- S100A6 (S100 calcium binding protein A6)
- RPS27A (ribosomal protein S27a)
- TFPI2 (tissue factor pathway inhibitor 2)
- PDIA3 (protein disulfide isomerase family A member 3)
- AHNAK (AHNAK nucleoprotein)
- CALU (calumenin)
- ALCAM (activated leukocyte cell adhesion molecule)
- HSP90AB1 (heat shock protein 90 alpha family class B member 1)
- RPS12 (ribosomal protein S12)
- SERPINE2 (serpin family E member 2)
- NAMPT (nicotinamide phosphoribosyltransferase)
- HNRNPA2B1 (heterogeneous nuclear ribonucleoprotein A2/B1)
- RPL26 (ribosomal protein L26)
- RPS19 (ribosomal protein S19)
- GOLGA4 (golgin A4)
- TM4SF1 (transmembrane 4 L six family member 1)
- AKAP12 (A-kinase anchoring protein 12)
- PRKG1 (protein kinase cGMP-dependent 1)
- CALM2 (calmodulin 2)
- RPLP1 (ribosomal protein lateral stalk subunit P1)
- COL3A1 (collagen type III alpha 1 chain)
- CALM1 (calmodulin 1)
- DDX5 (DEAD-box helicase 5)
- AFF4 (ALF transcription elongation factor 4)
- RPL31 (ribosomal protein L31)
- ERO1A (endoplasmic reticulum oxidoreductase 1 alpha)
- RPL38 (ribosomal protein L38)
- RRBP1 (ribosome binding protein 1)
- RPLP0 (ribosomal protein lateral stalk subunit P0)
- VDAC1 (voltage dependent anion channel 1)
- RPL11 (ribosomal protein L11)
- GARS1 (glycyl-tRNA synthetase 1)
- RPL37A (ribosomal protein L37a)
- GCC2 (GRIP and coiled-coil domain containing 2)
- YME1L1 (YME1 like 1 ATPase)
- YWHAB (tyrosine 3-monooxygenase/tryptophan 5-monooxygenase activation protein beta)
- ITPRIPL2 (ITPRIP like 2)
- PRSS23 (serine protease 23)
- HSPA9 (heat shock protein family A (Hsp70) member 9)
- ADAMTS12 (ADAM metallopeptidase with thrombospondin type 1 motif 12)
- ZNF292 (zinc finger protein 292)
- TXNRD1 (thioredoxin reductase 1)
- TPI1 (triosephosphate isomerase 1)
- CD63 (CD63 molecule)
- LAMB3 (laminin subunit beta 3)
- S100A10 (S100 calcium binding protein A10)
- P4HA1 (prolyl 4-hydroxylase subunit alpha 1)
- RPL37 (ribosomal protein L37)
- RPS25 (ribosomal protein S25)
- NAP1L1 (nucleosome assembly protein 1 like 1)
- TMSB4X (thymosin beta 4 X-linked)
- BZW1 (basic leucine zipper and W2 domains 1)
- SSR3 (signal sequence receptor subunit 3)
- RPL19 (ribosomal protein L19)
- PSMA7 (proteasome 20S subunit alpha 7)
- RAD21 (RAD21 cohesin complex component)
- RPS3 (ribosomal protein S3)
- KPNB1 (karyopherin subunit beta 1)
- ANKRD11 (ankyrin repeat domain 11)
- PPIB (peptidylprolyl isomerase B)
